# TAK-733_SW1417

Organism: Homo sapiens
Source: Harmonizome dataset Tahoe Therapeutics Tahoe 100M Perturbation Atlas
Set type: drug perturbation
Association: gene-drug perturbation associations by differential expression of gene following drug perturbation
Measurement: gene expression by RNA-seq

TAK-733 perturbation in SW1417 cell line (Tahoe Therapeutics)

Increased expression (100):
- PABPC1 (poly(A) binding protein cytoplasmic 1)
- EEF2 (eukaryotic translation elongation factor 2)
- HSPA8 (heat shock protein family A (Hsp70) member 8)
- TIPARP (TCDD inducible poly(ADP-ribose) polymerase)
- FAT1 (FAT atypical cadherin 1)
- PLEC (plectin)
- HSP90AA1 (heat shock protein 90 alpha family class A member 1)
- HSP90AB1 (heat shock protein 90 alpha family class B member 1)
- DSPP (dentin sialophosphoprotein)
- ANXA2 (annexin A2)
- KRT18 (keratin 18)
- ACTG1 (actin gamma 1)
- NEBL (nebulette)
- FLNA (filamin A)
- HUWE1 (HECT, UBA and WWE domain containing E3 ubiquitin protein ligase 1)
- MKI67 (marker of proliferation Ki-67)
- H1-0 (H1.0 linker histone)
- APP (amyloid beta precursor protein)
- SPTBN1 (spectrin beta, non-erythrocytic 1)
- KRT8 (keratin 8)
- PPP1R15A (protein phosphatase 1 regulatory subunit 15A)
- AXIN2 (axin 2)
- MYH9 (myosin heavy chain 9)
- TMEM123 (transmembrane protein 123)
- HSP90B1 (heat shock protein 90 beta family member 1)
- ARL6IP1 (ARL6 interacting reticulophagy regulator 1)
- NONO (non-POU domain containing octamer binding)
- TRIM2 (tripartite motif containing 2)
- SMAD3 (SMAD family member 3)
- STC2 (stanniocalcin 2)
- HNRNPA1 (heterogeneous nuclear ribonucleoprotein A1)
- MAN1A1 (mannosidase alpha class 1A member 1)
- LOC112694756 (uncharaterized LOC112694756)
- USP9X (ubiquitin specific peptidase 9 X-linked)
- BHLHE40 (basic helix-loop-helix family member e40)
- PCSK5 (proprotein convertase subtilisin/kexin type 5)
- DNAJC5 (DnaJ heat shock protein family (Hsp40) member C5)
- LDHA (lactate dehydrogenase A)
- GALNT5 (polypeptide N-acetylgalactosaminyltransferase 5)
- RACK1 (receptor for activated C kinase 1)
- AFDN (afadin, adherens junction formation factor)
- EPS8 (EGFR pathway substrate 8, signaling adaptor)
- HNRNPA2B1 (heterogeneous nuclear ribonucleoprotein A2/B1)
- SNX9 (sorting nexin 9)
- CSNK1A1 (casein kinase 1 alpha 1)
- NFE2L2 (NFE2 like bZIP transcription factor 2)
- ARRDC3 (arrestin domain containing 3)
- RPL3 (ribosomal protein L3)
- PPP6R3 (protein phosphatase 6 regulatory subunit 3)
- EIF4A2 (eukaryotic translation initiation factor 4A2)
- WNK1 (WNK lysine deficient protein kinase 1)
- MYOF (myoferlin)
- HIVEP2 (HIVEP zinc finger 2)
- CEMIP (cell migration inducing hyaluronidase 1)
- KAT6A (lysine acetyltransferase 6A)
- HSPA9 (heat shock protein family A (Hsp70) member 9)
- SF3B1 (splicing factor 3b subunit 1)
- TNIP1 (TNFAIP3 interacting protein 1)
- CKAP5 (cytoskeleton associated protein 5)
- SET (SET nuclear proto-oncogene)
- DDX3X (DEAD-box helicase 3 X-linked)
- CAPRIN1 (cell cycle associated protein 1)
- RAD21 (RAD21 cohesin complex component)
- STIP1 (stress induced phosphoprotein 1)
- ABTB2 (ankyrin repeat and BTB domain containing 2)
- PRRC2C (proline rich coiled-coil 2C)
- EXT1 (exostosin glycosyltransferase 1)
- DDX5 (DEAD-box helicase 5)
- HSPD1 (heat shock protein family D (Hsp60) member 1)
- NPM1 (nucleophosmin 1)
- EIF4G2 (eukaryotic translation initiation factor 4 gamma 2)
- MGAT5 (alpha-1,6-mannosylglycoprotein 6-beta-N-acetylglucosaminyltransferase)
- PCLO (piccolo presynaptic cytomatrix protein)
- PHLDB2 (pleckstrin homology like domain family B member 2)
- ARHGAP32 (Rho GTPase activating protein 32)
- RAD23B (RAD23 nucleotide excision repair protein B)
- SYK (spleen associated tyrosine kinase)
- FUS (FUS DNA/RNA binding protein)
- SUPT6H (SPT6 homolog, histone chaperone and transcription elongation factor)
- EEF1A1 (eukaryotic translation elongation factor 1 alpha 1)
- DYNC1H1 (dynein cytoplasmic 1 heavy chain 1)
- PRRC2A (proline rich coiled-coil 2A)
- PTPRK (protein tyrosine phosphatase receptor type K)
- RPS3 (ribosomal protein S3)
- SOX9 (SRY-box transcription factor 9)
- CTTN (cortactin)
- MED15 (mediator complex subunit 15)
- HNRNPH1 (heterogeneous nuclear ribonucleoprotein H1)
- MACF1 (microtubule actin crosslinking factor 1)
- TMED2 (transmembrane p24 trafficking protein 2)
- CEP250 (centrosomal protein 250)
- EWSR1 (EWS RNA binding protein 1)
- MACC1 (MET transcriptional regulator MACC1)
- YWHAB (tyrosine 3-monooxygenase/tryptophan 5-monooxygenase activation protein beta)
- MYO1B (myosin IB)
- YBX1 (Y-box binding protein 1)
- EIF4G1 (eukaryotic translation initiation factor 4 gamma 1)
- AMOTL2 (angiomotin like 2)
- MLEC (malectin)
- ARHGEF12 (Rho guanine nucleotide exchange factor 12)

Decreased expression (100):
PTMA, TMSB10, BCL2L1, GPRC5A, EZR, MAML2, RPS6, FTL, NFAT5, ZMYND8, TOP1, CTNNB1, AGAP1, EGR1, FNDC3B, RPS21, SERPINE2, DLG1, ITGA6, CTNND1, SMURF2, PTPN12, SLC38A1, DCBLD2, TMEM41B,
CD55, EHBP1, SCD, RPLP1, RPL35A, S100A6, RPLP2, HM13, HLA-A, GNAS, HMGA1, ITGB4, RPL34, ZBTB20, TPM4, CCND1, SMARCC1, AKAP12, SPTLC2, LAMA4, C6orf132, RABGEF1, CDK13, FOS, CTNNA2,
RHPN2, ACTN4, ARID4B, RPS24, RBM25, ARIH1, CTSD, SNTB1, ZBTB38, GTF2IRD1, TPT1, MYL12B, TIMP2, EIF5B, UBE2D2, VMP1, CBFA2T2, RPS14, SERPINB1, TMCC1, UBE2R2, USP34, ZCCHC7, PMEPA1, BMPR2,
RTN4, RPS16, RAP1B, P4HA1, TNS4, ITCH, GCC2, FTH1, SBF2, PERP, TAX1BP1, ATRX, SEMA3A, RPS19, VCL, SOX4, SPRED2, VOPP1, NFIA, MAP4, PLAUR, TBL1XR1, ANO1, ITPKC, NEMF
